CRCGN015_HEPG2_48H:N20
Homo sapiens, Harmonizome dataset Carcinogenome Chemical Perturbation Carcinogenicity Signatures

DMSO perturbation at 48 h in HEPG2 (Carcinogenome)

Set type: small molecule perturbation
Association: gene-small molecule perturbation associations by differential expression of gene following small molecule perturbation
Measurement: gene expression by L1000 assay

Increased expression (5):
CHN1 LSR SNX11 ABHD4 CXCR4

Decreased expression (6):
AKR7A2 SLC25A13 AKR7A3 VAT1 PECR LINC02762
